Organism: Rattus norvegicus
Source: Enrichr library DrugMatrix
Set type: genes differentially expressed in rat or human cells and tissues after a compound
Resource: https://ntp.niehs.nih.gov/drugmatrix/

Up-regulated or higher (288):
A2m, Aadac, Abca8a, Abcb11, Abcc2, Acad8, Acox2, Acsl4, Afg3l2, Agl, Agxt2, Akr1c14, Akr1d1, Alb, Alcam, Aldh6a1, Ammecr1l, Ang, Ap2m1, Apcs, Apoa1, Apoa2, Apoc1, Arf4, Arhgef3,
Arl1, Arl8b, Asgr2, Atp5mc2, Atp6ap2, Avpr1a, Azgp1, Bet1, Bri3, C13h1orf115, C1qbp, C2, C4bpb, C9, Ca3, Calm2, Cd63, Cd74, Cdc42, Cdc50a, Cdh1, Cdip1, Cdo1, Cdv3l1, Cebpa,
Cept1, Cfap20, Cfi, Chka, Cideb, Cisd1, Clcn1, Cnppd1, Copa, Copb2, Cops4, Cp, Cpb2, Cpt1a, Crot, Ctla2a, Ctsc, Ctsl, Ctss, Cyb5a, Cyp1a2, Cyp2a2, Cyp2c22, Cyp2c6, Cyp51,
Dgat2, Dhrs1, Dmgdh, Uox, Dnpep, Dpp4, Dpyd, Dpys, Dram2, Ebp, Echdc1, Echs1, Eef1b2, Eif5, Emc3, Enpp2, Ephx1, Erlin1, F10, F5, Fabp7, Fads1, Fads2, Fbxo7, Fgb,
Fkbp1a, Fmo1, Fmo3, Fmo5, Fth1, Gck, Gckr, Gdf15, Gjb1, Gldc, Glyatl2, Grhpr, Gsta3, Hacl1, Hadh, Herpud1, HIAT1, Hmga2, Hmgn1, Hnrnpk, Hnrnpm, Hp, Hpn, Hprt1, Hsd17b2,
HSD3B, Ibsp, Ier2, Il33, Il6r, Itih3, Itih4, Ivns1abp, Jade1, Junb, Kansl2, Klf9, Pnp, Klkb1, Kynu, Lamp1, Lamp2, Lcat, Lcn2, LOC679725, Lsm14a, Lurap1l, Lyplal1, Lyve1, Mal2,
Maob, Mat1a, Mgat1, Minpp1, Mpc1, Mtarc1, Mtarc2, Mtch2, Mtpn, Myadm, Myo1b, Nedd4, Nipsnap1, Nit2, Npc2, Npm1, Nrbp2, Nrep, Nsdhl, Nudt21, Nudt4, Nupr1, Orm1, Osbpl9, Otc,
Oxa1l, Pah, Pbld1, Pcbp1, Pdia5, Pfkfb1, Pigr, Pigu, Pkdcc, Pkp2, Plac8, Plbd1, Plg, Plpbp, Plpp3, Pnrc2, Polg2, Pon1, Prdx1, Prdx4, Prkd3, Proc, Prodh2, Psmb10, Psme4,
Ptgr1, Pyroxd2, Rab11a, Rab29, Rack1, Rbm10, Rbp1, Rcl1, Rdh11, Retreg1, RGD1561181, RGD1565157, RGD1565889, Rheb, Rnase4, Rnf128, Rpl10, Rpl10a, Rpl23, Rpl39, Rpl6, Rps20, Rps3a, Rps6, Rpsa,
Rraga, RT1-Da, Sc5d, Scarb1, Sdc2, Sdhb, Sds, Selenoi, Serpina11, Serpina3c, Serpina3m, Serpina3n, Serpina7, Serpind1, Serping1, Sert1, Sft2d1, Slc10a1, Slc2a2, Slc37a4, Slc38a2, Slc38a3, Slc40a1, Slco1a1, Smad5,
Snx5, Sparc, Spcs3, Srd5a1, Srsf5, Ssr3, Stap2, Stat3, Sub1, SULT1C1, Sult2a1, Sypl1, Tceal8, Tfrc, Tmed10, Tmem176a, Tnfrsf9, Tpt1, Tspan12, Tst, Txnip, Tyrobp, Ube2b, Ugt2b15, Upb1,
Uqcrc2, Uso1, Vdac2, Vegfa, Vkorc1, Wbp1l, Yipf5, Yme1l1, Ywhag, Zeb1, Zfand6, Zfp189, Zfp36

Down-regulated or lower (312):
Acaa1b, Acaa2, Acadl, Acadm, Acads, Acadvl, Acat1, Acox1, Acp2, Acsl1, Acy1, Adh1c, Adipor2, Adora3, Adtrp, Auh, Agpat2, Agt, Ahcy, Akr1a1, Akr7a3, Alas2, Aldh3a2, Ankrd13c, Apoa5,
Apoe, Arf5, Arhgef19, As3mt, Atp5f1a, Atp5f1d, Atp5mc1, Atp5mf, Atp5po, Baat, Bcap31, Bckdhb, Bkgd, Bsg, C3, Ca5a, Canx, Capn15, Cavin3, Cbs, Cd302, Cdh17, Ces1c, Ces1e, Chkb,
Chpt1, Cisd3, Clpx, Cmbl, Col18a1, Comt, Cops9, Cox5a, Cox7b, Cpt2, Crat, Creld2, Crym, Csad, Csrp1, Cxcl12, Cyp2c11, Cyp2e1, Cyp3a18, Cyp3a23-3a1, Cyp3a9, Cyp4f6, Dab2ip, Dcxr, Decr1,
Depp1, Dexi, Dnajc15, Dnajc3, Dusp3, Echdc2, Eci3, Eef2, Ehhadh, Ephx2, Esd, Etfb, Ethe1, Exosc4, Fabp1, Fasn, Fcgrt, Fcna, Ftcd, G0s2, G6pc1, Gadd45gip1, Gamt, Gars1, Gbe1,
Gc, Gchfr, Gclc, Gclm, Gda, Ghdc, Glod5, Gls2, Gnmt, Gpat4, Grpel1, Gsta2, Gstm1, Gstt3, Gucy1b2, Guk1, Hadhb, Hao2, Helz2, Hrg, Hsd17b10, Hsd17b12, Hsd17b6, Hsd3b7, Hspa5,
Hspa8, Hspb8, Hspe1, Icam1, Inhbe, Inmt, Insig2, Isca2, Itpa, Kank1, Kcna2, Lactb2, Lamtor2, Ldha, Ldhal1, Ldhd, Lipc, LOC100125365, LOC120101643, LOC120102456, LOC302085, Lrp1, Macrod1, Maf1, Manf,
Map2k5, Mbl1, Mdh2, Mgat4b, Mgmt, Mgst1, Mif, Mlycd, Mpp1, Mpst, Mrpl18, Mrpl28, Mrpl9, Mrps35, Mrps5, Mrps7, Msrb1, Mst1, Mxd4, Myh9, Ndufa3, Ndufa5, Ndufb10, Ndufb7, Ndufb8,
Ndufs2, Ndufs7, Nedd8, Nfe2l2, Ninj1, Nit1, Nlgn2, Nme2, Notch2, Nptxr, Nr1h3, Nudt7, Oaf, Oplah, Osgin1, P2ry2, P4hb, Pabir1, Parp16, Pck1, Pdia3, Pdia4, Pdk4, Pecr, Pemt,
Perp, Pex5, Pfdn5, Pgam1, Pgk1, Pgrmc1, Pgrmc2, Phlda3, Plbd2, Plin3, Pmpca, Pmvk, Pnrc1, Popdc2, Ppa1, Ppcs, Prcp, Prelid1, Prodh1, Prph, Prxl2b, Psma2, Psma5, Psma6, Psmb3,
Psmb4, Psmb7, Psmc2, Pttg1ip, Pxmp2, R3hdm2, Rab17, Rab5if, Ran, Ranbp1, Rarres2, Rb1, Rbis, Rbm39, Rdh16, Reep6, Retsat, Rexo2, Rida, Rnf10, Rpl32, Rps10, Rps17, Rps19, Sar1b,
Scn4a, Sdf2l1, Sdf4, Sec11a, Selenbp1, Selenop, Selenow, Sephs2, Shfl, Shmt2, Slc22a1, Slc22a18, Slc22a7, Slc25a10, Slc25a20, Slc25a30, Slc27a2, Slc34a2, Slc39a4, Slc46a1, Slc6a13, Smpd1, Snx3, Sod2, Stac3,
Stard10, Stmn1, Sts, Stt3b, Suclg1, Sult1a1, Sult1e1, Tacr1, Tcp1, Timm10, Timm13, Timm8a1, Tmbim6, Tmed7, Tmem14c, Tmem150a, Tmem205, Tmem254, Tmem256, Tmem97, Tprg1l, Tsc22d1, Tsku, Ttc13, Ttn,
Tubb4b, Txn1, Ubqln1, Uqcc2, Uqcrh, Urod, Vdac3, Vps51, Vtn, Wbp2, Ybx3, Zfp36l1

Gene list: Temafloxacin-1000 mg/kg in CMC-Rat-Liver-5d
